Gene set: SETD3
Species: Homo sapiens
Database: Harmonizome dataset CM4AI KOLF21J CRISPRi Gene Perturbation Atlas
Description: SET domain containing 3.  (NCBI Entrez Gene Database, 84193)
Set type: gene perturbation
Association: gene-gene perturbation associations by differential expression of gene A following perturbation of gene B
Measurement: gene expression by RNA-seq

Increased expression (227):
TMPRSS11F PLIN1 TMEM176A TEX13A TEX13B PON1 PCDHB4 NCF1 CYP4A11 GJB1 KCNJ9 ALOX15 CTRC FAM187B COL20A1 SLC6A4 ZNF503 CDH5 CHRND WDR87 GPR52 TRH ROBO4 LYVE1 FAM90A1
SETSIP PTGS1 NMUR2 GPAT2 TDO2 SLC10A6 LEP RNASE1 METTL21C DHRS9 CCDC38 MAGED4 CSMD3 FAM156B GDNF SSTR5 SSTR3 PBOV1 ARSF TRPV6 GNAT1 MS4A15 SOST NTRK1 LOC122526780
IRAG2 NFIX ERVW-1 CES4A GIPC3 TMOD4 HAO2 DNAAF1 SLC2A5 TMPRSS4 SLC66A2 CCN5 TMA7B SMIM45 CTXND1 SPAAR SMIM35 DNAAF6 NFILZ CFAP97D1 VXN ANKRD40CL IQCF1 DOK2 TLR6
LRIT3 NPIPB9 TMCO2 CCNG1 PCDHB10 PCDHA3 FOXD1 HHEX CYP26C1 AWAT2 UBL4B C15orf62 HTR3C SDR16C5 PRG4 COX8C LRRC72 FRK NR0B1 PIWIL1 C1QL2 HBA2 CGB2 IGFBP7 OCM
GAL3ST2 IL17REL A3GALT2 PCDHGB1 NBPF8 TMEM150B MXRA5 IL12A BPIFA3 SLC17A8 SMIM15 FZD1 TARBP1 C9orf57 ZNF703 RBFOX3 EXTL1 RANBP3L TAF7L NIPAL4 ODF1 ENTPD8 C11orf16 GLT1D1 WNT7A
TBC1D10C PPP1R14D C20orf144 IGF2 KLK5 UTS2R EFCAB3 KCNV1 EXOSC2 MAEL ITGAD RNASE11 ZNF831 RIIAD1 MSANTD1 FOXS1 ANXA8 ZC3HAV1L ANGPTL5 NR1D1 TMEM88 PHACTR3 SLC36A3 VWC2L GPD1
NRG1 PASD1 SMPD1 GJB6 MYADML2 DMRT1 SLC7A4 CARNS1 NR5A1 PXT1 LYZ OR14J1 CTSG CYP2D6 LRRC74A PTPN7 CFAP126 RBBP8NL NKX6-3 TEX35 VPREB3 MBTPS2 CSRP1 ARSI ASB18
STXBP5L SYNE1 CCDC68 UBTD1 QSOX1 DLEC1 ERLIN2 H1-1 GATC CDC40 CARD10 PGRMC2 OLFML1 SCN4A NECAP1 RPS2 VWF TUBGCP3 TGFB3 MAP6 NUF2 ILRUN U2AF1L4 SHROOM3 SIRT4
RBM34 RO60 ALLC C1orf146 SMIM11 ADNP2 COL6A2 URB2 DIMT1 ZDHHC12 EPHX3 PEPD PRH1 SARS2 LLGL1 RIGI CCNP ZNF397 SIAH1 OXNAD1 CASTOR2 BEST2 PDCD2 RILPL1 TIGD4
EXOC1 KAT5

Decreased expression (86):
PTK6, SULT1C2, MYOT, SPATA32, RAB40A, ADGRG1, OR2A25, C1orf87, SHOX, NPIPA2, GALNT15, IZUMO1, NKPD1, DDX43, SLC44A4, CEBPD, FGF9, LTB, SPINT3, HMGXB3, LTB4R2, CIITA, SPMIP10, FUBP3, CD200R1,
MYCBP2, ANKS4B, ARMC5, PLPPR5, NFKB1, INKA2, SNX31, RLN1, RSPH1, SLC35E3, SMAD9, H3C7, DST, USP14, PAIP2, FIS1, SKIL, ACSF3, TMEM116, CUL4A, CXCL17, PCDHGA5, DISC1, F13A1, TTF2,
NT5C2, RBX1, TSSK3, POU2F3, EFNB1, FBP1, ZNF324, SMIM24, NAXD, NTF3, TAF1D, SCAF4, SUMO4, DDX52, GSDMD, NOPCHAP1, ZNF219, RICTOR, GTF3A, NOP16, RHEBL1, TCTN1, NBN, DIAPH1, BPNT1,
TTC32, OR52N2, CDHR2, NANS, TMEFF2, CDRT4, TRAPPC8, IREB2, CD72, MEGF10, SKAP2
